Organism: Homo sapiens
Source: Harmonizome dataset CMAP Signatures of Differentially Expressed Genes for Small Molecules
Set type: small molecule perturbation
Association: gene-small molecule associations by differential expression of gene following small molecule perturbation
Measurement: gene expression by microarray

Increased expression (98):
PVR, APOLD1, PCDH1, AKT2, RUFY3, IL1R2, ZNF76, FBXW10B, GNAO1, PARG, TBL2, SLC15A1, PPP2R1B, SLC39A9, MAPK8IP1, CATSPERZ, INO80D, NECTIN3, PRLR, PARD6B, UBA7, JAG1, OR7A10, TMPRSS15, TAOK2,
RUNDC3A, ZSCAN12, GRK2, CCL27, CCL7, IGHG1, CALB1, TSPAN2, ZNF639, SEMA6D, RMND5A, HFE, ZBTB33, MYL4, BCORL1, FCGR2C, F5, GNAT2, PHF20L1, FBXO21, FBXO41, HAND1, RGS10, ITGA9, ZZEF1,
TYRO3, DHRS7, RPL10, ARID1A, IL17RC, CD6, PRB3, XIAP, KCNJ8, ELL, HOXA6, POMT2, ALDH1L1, NDN, PODNL1, DRD2, VDR, PDE4B, KITLG, CEP295, ARHGAP26, CRH, LRCH4, FBXO40, NEUROD4,
CACNB1, ELL2, H2BC6, PDLIM4, SUGP1, AGAP2, DNAJA4, HUWE1, VPS13B, CYP3A5, GABBR2, GAD1, KLHDC8A, UPK3A, SPAG8, PRKCI, SIGLEC7, PIN1P1, USH1C, LGALS9, IL2RG, SVEP1, SYT2

Decreased expression (97):
HSD17B14, HIVEP3, KANSL1L, PRODH, FER, ASIC3, TBC1D2, BAHD1, GEMIN8, MOCS3, THRB, VASH2, ZNF492, TMEM121, JMJD4, SYBU, SLC12A6, STAG3L1, KCNK12, GUSBP3, LZTS3, BRD9, MAP1S, CORO7, SLC44A1,
TAB1, NPIPB15, PAIP2B, MFAP2, CCP110, CACNA1H, CYP4F12, USP27X, ALPK1, BTBD8, ZC3H12A, TNRC6B, NPTX1, HDAC7, AFF4, B3GNT4, HYI, GNG4, MXD3, PCDHB13, ZNF350, IRF9, CA4, IRF1, IQSEC2,
MTMR6, UNC119, SGCG, FBXO22, TET3, ARL15, C1orf105, MTCP1, MUM1, CBX8, IL22, SEMA4A, SPTBN2, PHEX, XDH, PLEKHM2, SCUBE2, ERMAP, AKIP1, XRCC3, ANP32A-IT1, GLB1L, RAC3, GFI1, LHX1,
SUZ12P1, ZNF10, B3GNT3, DCAF4, RNF170, SCGB2A2, CASP3, SP1, PCDHGB5, PGPEP1, RPL10L, DSCAM, APLP1, SCN1B, KAT2A, LRP3, GPRC5C, GRAMD1C, BTBD2, VPS9D1, STIM1, DAPP1

Gene list: theophylline-3326
